Organism: Homo sapiens
Source: Enrichr library LINCS L1000 Chem Pert
Set type: genes differentially expressed after treatment with a drug or compound
Resource: https://clue.io/

Up-regulated or higher (80):
- LIMCH1 (LIM and calponin homology domains 1)
- UBQLN2 (ubiquilin 2)
- MPC2 (mitochondrial pyruvate carrier 2)
- LONP2 (lon peptidase 2, peroxisomal)
- PLXDC1 (plexin domain containing 1)
- TF (transferrin)
- CD4 (CD4 molecule)
- AMACR (alpha-methylacyl-CoA racemase)
- HOMER2 (homer scaffold protein 2)
- ASAP3 (ArfGAP with SH3 domain, ankyrin repeat and PH domain 3)
- EPOR (erythropoietin receptor)
- ASRGL1 (asparaginase and isoaspartyl peptidase 1)
- GRID2 (glutamate ionotropic receptor delta type subunit 2)
- BMP15 (bone morphogenetic protein 15)
- FSCN1 (fascin actin-bundling protein 1)
- SLC27A3 (solute carrier family 27 member 3)
- DICER1 (dicer 1, ribonuclease III)
- NR0B1 (nuclear receptor subfamily 0 group B member 1)
- CCR1 (C-C motif chemokine receptor 1)
- KHDRBS3 (KH RNA binding domain containing, signal transduction associated 3)
- NUP214 (nucleoporin 214)
- C6orf62 (chromosome 6 open reading frame 62)
- RITA1 (RBPJ interacting and tubulin associated 1)
- ASIC2 (acid sensing ion channel subunit 2)
- REX1BD (required for excision 1-B domain containing)
- PTPA (protein phosphatase 2 phosphatase activator)
- BTF3P11 (basic transcription factor 3 pseudogene 11)
- PHGDH (phosphoglycerate dehydrogenase)
- H2AC11 (H2A clustered histone 11)
- LSM14A (LSM14A mRNA processing body assembly factor)
- TM4SF1 (transmembrane 4 L six family member 1)
- BEX4 (brain expressed X-linked 4)
- FOXA2 (forkhead box A2)
- BAP1 (BRCA1 associated deubiquitinase 1)
- NUSAP1 (nucleolar and spindle associated protein 1)
- MAIP1 (matrix AAA peptidase interacting protein 1)
- HTR2C (5-hydroxytryptamine receptor 2C)
- KCND3 (potassium voltage-gated channel subfamily D member 3)
- HERC6 (HECT and RLD domain containing E3 ubiquitin protein ligase family member 6)
- COPS7A (COP9 signalosome subunit 7A)
- HSPA13 (heat shock protein family A (Hsp70) member 13)
- MAU2 (MAU2 sister chromatid cohesion factor)
- MVB12B (multivesicular body subunit 12B)
- KRT84 (keratin 84)
- BIRC5 (baculoviral IAP repeat containing 5)
- ASPH (aspartate beta-hydroxylase)
- DNAJB4 (DnaJ heat shock protein family (Hsp40) member B4)
- MNAT1 (MNAT1 component of CDK activating kinase)
- IGHM (immunoglobulin heavy constant mu)
- DSG2 (desmoglein 2)
- C5 (complement C5)
- PCNA (proliferating cell nuclear antigen)
- LEF1 (lymphoid enhancer binding factor 1)
- MARS1 (methionyl-tRNA synthetase 1)
- ITGB1 (integrin subunit beta 1)
- HNF4G (hepatocyte nuclear factor 4 gamma)
- SYK (spleen associated tyrosine kinase)
- CASS4 (Cas scaffold protein family member 4)
- MBNL1 (muscleblind like splicing regulator 1)
- EPB41L1 (erythrocyte membrane protein band 4.1 like 1)
- TMEM177 (transmembrane protein 177)
- DR1 (down-regulator of transcription 1)
- DDX28 (DEAD-box helicase 28)
- PSMB5 (proteasome 20S subunit beta 5)
- ZNF586 (zinc finger protein 586)
- PTK2B (protein tyrosine kinase 2 beta)
- PPP1CC (protein phosphatase 1 catalytic subunit gamma)
- AGGF1 (angiogenic factor with G-patch and FHA domains 1)
- HSP90B1 (heat shock protein 90 beta family member 1)
- CCL25 (C-C motif chemokine ligand 25)
- ANP32A (acidic nuclear phosphoprotein 32 family member A)
- ADSS2 (adenylosuccinate synthase 2)
- NR0B2 (nuclear receptor subfamily 0 group B member 2)
- APBA1 (amyloid beta precursor protein binding family A member 1)
- IFNA2 (interferon alpha 2)
- ANXA11 (annexin A11)
- SLC35A1 (solute carrier family 35 member A1)
- IL16 (interleukin 16)
- NREP (neuronal regeneration related protein)
- ADRA1A (adrenoceptor alpha 1A)

Down-regulated or lower (111):
- ATF4 (activating transcription factor 4)
- CA4 (carbonic anhydrase 4)
- P2RY14 (purinergic receptor P2Y14)
- TSPAN4 (tetraspanin 4)
- DRAM1 (DNA damage regulated autophagy modulator 1)
- FH (fumarate hydratase)
- NRF1 (nuclear respiratory factor 1)
- PTK2 (protein tyrosine kinase 2)
- HDAC6 (histone deacetylase 6)
- ABCC8 (ATP binding cassette subfamily C member 8)
- ANXA10 (annexin A10)
- IKBKB (inhibitor of nuclear factor kappa B kinase subunit beta)
- FGFR1 (fibroblast growth factor receptor 1)
- GRM5 (glutamate metabotropic receptor 5)
- IKBKE (inhibitor of nuclear factor kappa B kinase subunit epsilon)
- ACO2 (aconitase 2)
- GSDME (gasdermin E)
- ZSCAN12 (zinc finger and SCAN domain containing 12)
- CCL5 (C-C motif chemokine ligand 5)
- ALDH3A1 (aldehyde dehydrogenase 3 family member A1)
- SPAG7 (sperm associated antigen 7)
- FZD7 (frizzled class receptor 7)
- CHRNG (cholinergic receptor nicotinic gamma subunit)
- ACAA2 (acetyl-CoA acyltransferase 2)
- GCLC (glutamate-cysteine ligase catalytic subunit)
- NR1H2 (nuclear receptor subfamily 1 group H member 2)
- ADM (adrenomedullin)
- ANXA11 (annexin A11)
- RUVBL1 (RuvB like AAA ATPase 1)
- TEAD3 (TEA domain transcription factor 3)
- BHMT2 (betaine--homocysteine S-methyltransferase 2)
- NPAS2 (neuronal PAS domain protein 2)
- POP4 (POP4 ribonuclease P/MRP subunit)
- IPO13 (importin 13)
- B4GALT7 (beta-1,4-galactosyltransferase 7)
- OXCT1 (3-oxoacid CoA-transferase 1)
- HYAL4 (hyaluronidase 4)
- BEND5 (BEN domain containing 5)
- HLA-DMA (major histocompatibility complex, class II, DM alpha)
- CCHCR1 (coiled-coil alpha-helical rod protein 1)
- ZNF79 (zinc finger protein 79)
- MAPKBP1 (mitogen-activated protein kinase binding protein 1)
- CLEC7A (C-type lectin domain containing 7A)
- PRKG1 (protein kinase cGMP-dependent 1)
- AGK (acylglycerol kinase)
- DPY19L4 (dpy-19 like 4)
- GNL3L (G protein nucleolar 3 like)
- CHIC2 (cysteine rich hydrophobic domain 2)
- BCLAF1 (BCL2 associated transcription factor 1)
- ZNHIT6 (zinc finger HIT-type containing 6)
- CD164 (CD164 molecule)
- MTERF3 (mitochondrial transcription termination factor 3)
- PAPPA2 (pappalysin 2)
- RBM6 (RNA binding motif protein 6)
- DAXX (death domain associated protein)
- LINC01565 (long independently transcribed non-coding RNA 1565)
- FAM184A (family with sequence similarity 184 member A)
- ARHGAP33 (Rho GTPase activating protein 33)
- BICD1 (BICD cargo adaptor 1)
- COL19A1 (collagen type XIX alpha 1 chain)
- ESYT1 (extended synaptotagmin 1)
- CES2 (carboxylesterase 2)
- ERAP1 (endoplasmic reticulum aminopeptidase 1)
- CD8A (CD8 subunit alpha)
- GRM1 (glutamate metabotropic receptor 1)
- ATP9A (ATPase phospholipid transporting 9A)
- LPAR2 (lysophosphatidic acid receptor 2)
- AJAP1 (adherens junctions associated protein 1)
- DENR (density regulated re-initiation and release factor)
- C2orf72 (chromosome 2 open reading frame 72)
- AHCYL2 (adenosylhomocysteinase like 2)
- CELF2 (CUGBP Elav-like family member 2)
- BHLHE40 (basic helix-loop-helix family member e40)
- SUB1 (SUB1 regulator of transcription)
- ZNHIT2 (zinc finger HIT-type containing 2)
- PIK3R4 (phosphoinositide-3-kinase regulatory subunit 4)
- ALG12 (ALG12 alpha-1,6-mannosyltransferase)
- CRNN (cornulin)
- CASP10 (caspase 10)
- ETAA1 (ETAA1 activator of ATR kinase)
- COPB2 (coat protein complex I subunit beta 2)
- ZNF783 (zinc finger protein 783)
- PRAMEF12 (PRAME family member 12)
- ARHGAP32 (Rho GTPase activating protein 32)
- EIF5A (eukaryotic translation initiation factor 5A)
- EN2 (engrailed homeobox 2)
- PVR (PVR cell adhesion molecule)
- SKP1 (S-phase kinase associated protein 1)
- ZNF787 (zinc finger protein 787)
- PRAMEF11 (PRAME family member 11)
- HBB (hemoglobin subunit beta)
- EPOR (erythropoietin receptor)
- AIMP2 (aminoacyl tRNA synthetase complex interacting multifunctional protein 2)
- ASMTL (acetylserotonin O-methyltransferase like)
- CNOT7 (CCR4-NOT transcription complex subunit 7)
- LEPR (leptin receptor)
- TFAP2A (transcription factor AP-2 alpha)
- BMP3 (bone morphogenetic protein 3)
- NIPSNAP1 (nipsnap homolog 1)
- DTNB (dystrobrevin beta)
- ZNHIT3 (zinc finger HIT-type containing 3)
- PCM1 (pericentriolar material 1)
- PVALB (parvalbumin)
- ARHGEF17 (Rho guanine nucleotide exchange factor 17)
- HSD17B12 (hydroxysteroid 17-beta dehydrogenase 12)
- EHMT1 (euchromatic histone lysine methyltransferase 1)
- ASMT (acetylserotonin O-methyltransferase)
- ERG28 (ergosterol biosynthesis 28 homolog)
- CHM (CHM Rab escort protein)
- ACTL8 (actin like 8)
- DCAF6 (DDB1 and CUL4 associated factor 6)

Gene set: CPC006 HCC15 6H-mln2238-10.0
